Organism: Homo sapiens
Source: Harmonizome dataset Carcinogenome Chemical Perturbation Carcinogenicity Signatures
Set type: small molecule perturbation
Association: gene-small molecule perturbation associations by differential expression of gene following small molecule perturbation
Measurement: gene expression by L1000 assay

Increased expression (18):
- EVL (Enah/Vasp-like)
- LCN2 (lipocalin 2)
- BACE2 (beta-secretase 2)
- CYCS (cytochrome c, somatic)
- CHN1 (chimerin 1)
- DNMT3A (DNA methyltransferase 3 alpha)
- PRR15L (proline rich 15 like)
- CLPX (caseinolytic mitochondrial matrix peptidase chaperone subunit X)
- CXCL2 (C-X-C motif chemokine ligand 2)
- CCDC85B (coiled-coil domain containing 85B)
- HLA-DMA (major histocompatibility complex, class II, DM alpha)
- PNKP (polynucleotide kinase 3'-phosphatase)
- CHMP6 (charged multivesicular body protein 6)
- RELB (RELB proto-oncogene, NF-kB subunit)
- MAPKAPK5 (MAPK activated protein kinase 5)
- CCL2 (C-C motif chemokine ligand 2)
- RFNG (RFNG O-fucosylpeptide 3-beta-N-acetylglucosaminyltransferase)
- EGF (epidermal growth factor)

Decreased expression (15):
ST6GALNAC2, TARBP1, ZNF586, MRPS2, PECR, GDF15, EIF5, GNAS, POLR2I, FBXL12, ZNF146, CAPNS1, TM9SF3, PDCD5, RBM15B

Gene set: CRCGN013_HEPG2_24H:M24
diisononyl phthalate 1.25 um perturbation at 24 h in HEPG2 (Carcinogenome)
